K562 XAV-939 10UM 24H
Homo sapiens, Enrichr library Sciplex Drug Perturbation Signatures 2025

Set type: genes differentially expressed after treatment with a drug or compound
Resource: https://jaspar.elixir.no/

Up-regulated or higher (499):
ABHD5, ABL1, ABO, ACTN4, ACTR10, ADD1, ADIPOR2, ADNP, AGO1, ANKIB1, ANKRD11, ANKRD28, ANKRD52, ANLN, ANO6, ANP32B, AP3B1, AQR, ARHGAP11B, ARHGAP24, ARHGAP6, ARL8B, ASCC1, ASPM, ATAD2,
ATAD2B, ATAD5, ATE1, ATF7IP2, ATL2, ATP1A4, ATP1B3, ATP5MF, ATP6V0E1, B2M, BCL2L13, BCR, BDP1, BFAR, BNIP2, BSG, BTBD1, BTBD7, BTBD9, CALR, CAP1, CASC3, CBFA2T3, CBR4, CBX5,
CCDC14, CCDC57, CCDC66, CCND1, CCND2, CCNT1, CD151, CDC37, CDCA2, CDK5RAP1, CENPE, CENPF, CEP152, CEP295, CEP350, CEP57L1, CFDP1, CHD1, CHD8, CHEK1, CKAP5, CNOT10, CNTRL, COL18A1, COPB1,
COPE, CORO1C, COX8A, CPED1, CRADD, CSNK1G2, CUX1, CYB5B, DARS1, DDX10, DDX17, DDX46, DENND4A, DEPDC5, DHDDS, DHX9, DIAPH1, DIPK1A, DLG1, DNAH14, DNAJC1, DNAJC11, DOCK2, DOK7, DPY19L3,
DTD1, DTWD2, E4F1, EEF2, EIF2AK4, EIF3I, EIF4EBP2, ELAVL1, ELF2, ENO1, EP400, EPHB6, EPRS1, ERO1A, EZR, FAM117A, FAM133B, FAM178B, FAM222B, FANCD2, FARS2, FASN, FDFT1, FGF13, FHIT,
FKBP5, FNBP4, FNDC3B, FSAF1, FTH1, FTL, FYCO1, G3BP1, GABRG3, GALNT15, GALNT5, GAPDH, GATA2, GATAD2B, GFPT1, GGA1, GGA2, GGNBP2, GHITM, GIT2, GLG1, GMDS, GMPR, GNL3, GOLGA2,
GOLGB1, GOLPH3L, GPBP1, GPBP1L1, GPD2, GPR107, GRAMD4, GRB10, GSE1, GTSE1, HADHA, HBG1, HDAC1, HIC2, HIP1, HIPK2, HIRA, HLTF, HMGB1, HMGCS1, HNRNPM, HNRNPUL1, HSF1, HSP90B1, HUWE1,
HYOU1, IARS1, IBTK, IFT88, IMMP1L, INSIG1, INTS13, INTS2, IPO11, IQSEC2, ITGA2B, ITPA, JTB, KATNBL1, KDM6A, KIAA0232, KIAA1958, KIF2A, KLHDC10, KLHL22, KLHL8, KMT2A, KNL1, KPNA6, LAMP2,
LARP1, LARP4B, LARS2, LATS1, LCOR, LDAH, LDHA, LMAN1, LNPEP, LOC112694756, LONP2, LPGAT1, LRCH3, LRRC8A, LRRFIP1, LSR, LYPLA1, MAGI3, MAP3K5, MAPK9, MBNL2, MCM4, MDC1, MED27, MEIS2,
METAP2, METTL22, MFSD2B, MGST3, MIDEAS, MKNK2, MLLT10, MND1, MOB1B, MRPS10, MRPS15, MRPS18B, MRPS27, MRRF, MSH2, MSI2, MTA3, MTDH, MTOR, MUSK, MYB, MYO3B, N4BP1, NAE1, NBAS,
NCAM2, NCAPD2, NCAPG, NCOA1, NDUFV1, NEDD4L, NFATC3, NFIA, NISCH, NLRP1, NOP58, NOSTRIN, NPC1, NPRL3, NQO2, NR1H2, NR3C1, NR6A1, NRF1, NUCKS1, NUP107, NUP160, NUP54, NUSAP1, NVL,
OGA, ORC3, OXR1, P4HB, PA2G4, PAICS, PAK1IP1, PARD3B, PARN, PCCB, PCDH9, PEAK1, PHACTR4, PHF14, PHF19, PHKA2, PIF1, PIGK, PIGL, PIK3CB, PIP4K2A, PITRM1, PJA2, PKN2, PLAGL1,
PLD3, PMEPA1, POLA1, POLH, POLK, POLR2A, POLR3A, PPIB, PPM1F, PPP1R9B, PPP2R2D, PPP2R3C, PRKCB, PRKCSH, PRKDC, PRMT3, PRPF40A, PRPF8, PRR14L, PRRC2C, PRTFDC1, PSMB2, PSMB7, PSMD3, PSMD5,
PTH2R, PTP4A2, PTPRH, RABGAP1, RABGEF1, RACK1, RAD18, RAI14, RALGAPA1, RB1CC1, RBL1, RBM17, RBM39, RBMX, RFWD3, RHAG, RHOT1, RINT1, RMND1, RNF111, RNF145, ROBO2, RPL14, RPL18, RPL23A,
RPL27, RPL27A, RPL37, RPL5, RPLP0, RPLP1, RPN2, RPS14, RPS17, RPS3, RPS3A, RPS6, RRBP1, RRP36, RSF1, RSPRY1, RTN3, RUNX1, SACK1A, SAMD4A, SATB2, SBF2, SBNO1, SCAF11, SCAND3,
SCD, SCFD2, SCML2, SEC24A, SEC63, SELENOI, SENP1, SENP6, SFMBT2, SHLD1, SLA2, SLC12A2, SLC25A15, SLC25A2, SLC25A36, SLC25A37, SLC2A3, SLC35F2, SLC38A1, SLC39A11, SMARCA5, SMARCC2, SMCHD1, SMG7, SMURF2,
SNAP29, SNRNP200, SNX13, SNX29, SORT1, SQLE, SQSTM1, SRBD1, SRPK1, SRSF11, SRSF4, SSRP1, ST3GAL3, ST8SIA6, STAT3, STXBP4, SYNRG, TAF1, TAF12, TAF15, TAF1D, TAGLN2, TASOR2, TBC1D5, TBCA,
TCOF1, TGOLN2, THOC1, THOC2, THRB, TIMCC, TLK1, TMBIM6, TMEM117, TMEM164, TMEM165, TMEM33, TMEM39B, TMOD1, TNFRSF10A, TNFRSF10B, TNFRSF1B, TNRC6B, TOP2A, TOP2B, TOP6BL, TRA2A, TRIM38, TTC1, TTC17,
TTC27, TYK2, U2SURP, UBA52, UBAC1, UBE2D3, UBE2G1, UBE2G2, UBE2L3, UBN1, UBR1, UBTF, UNC13D, UROD, USP4, USP47, USP54, UTP20, UTP4, UTP6, VARS1, VCL, WARS1, WASF2, WDHD1,
WDR59, WDR89, WRN, WSB1, XPO6, XRCC2, YIF1B, YWHAB, ZC3H15, ZEB1, ZER1, ZFAND3, ZFYVE28, ZGRF1, ZHX3, ZNF397, ZNF500, ZNF609, ZNF644, ZNF800, ZNF804A, ZNF83, ZRANB3, ZSWIM6

Down-regulated or lower (498):
BMS1, UBA2, AFF4, COG8, MIPOL1, CDC27, INTS7, RPS6KA3, FOXK2, LDLR, GPC5, EIF4G3, TRPC4AP, BCOR, HNRNPH1, CALN1, ANK1, NCALD, SNRNP40, CDC73, EIF4G2, NF1, RPL29, JADE1, LASP1,
SCAP, ESYT1, JUP, ITFG2, MICU1, ZNF445, CYBRD1, GINS1, POM121, BACH2, MRPS21, FBXL13, GDPD1, PHACTR2, BCAT1, HNRNPR, CD59, USP6NL, ARFGEF2, JMY, DOCK11, LSM12, PRRC2B, ASH2L, MOB3B,
ZDHHC14, CFAP161, RPL30, PSME4, TPR, RICTOR, SRPK2, RPRD2, PARVB, CCDC88A, THRAP3, MINDY3, MYO1D, UBE2H, TTC7B, ZNF318, SMAD3, HECTD4, CLASP2, PDE8A, ZCCHC10, GTF2IRD1, SMURF1, GULP1, VGLL4,
TIMP1, SMC1A, ABHD18, VPS8, CD44, GCLM, NAP1L1, TCF12, STAT1, LPIN1, DCHS2, USP32, SREBF2, ATG13, PDXK, RAB10, INVS, NCOR1, ATXN7L1, TPM4, KRT8, BAZ2B, GALNT2, SPATS2L, TFDP2,
RNGTT, HERC1, ORC4, ADGRB3, CERT1, MAN1A2, R3HDM2, ITGAV, ADAMTS14, ACAP2, FDPS, SUN1, LRIG1, RDX, RPL22, YWHAE, HNRNPU, NRDC, SLC43A3, NACA, MBOAT7, ACTR2, ZNF398, SETD5, ERBIN,
ACER3, CARD8, NEDD4, PLCL1, ATP2B4, AKAP11, PPFIA1, REV3L, NBEAL1, RAD23B, KDM4B, FAM120B, ZNF785, PROC, SLC3A2, STX18, RLF, RHOBTB3, SND1, FERMT3, SPG11, AK1, HP1BP3, KIF15, NMU,
SMIM44, SPTLC2, SIMC1, ARHGAP18, LRP6, NIBAN1, MROH1, STAT5B, WTAP, WDR44, TUBB6, CLASP1, CASTOR2, RAD51B, DHX30, BRAF, POFUT4, PPM1B, FTO, PAN3, ABCF1, DBT, GTF3C2, PDE4D, ECPAS,
WWC2, SLC2A1, ACSS2, RPS6KA5, TUBB, NUP42, RDH11, NSUN6, SUCLG2, EIF5B, SULF2, TNPO3, SNRNP70, PTK2, YWHAZ, SEH1L, HADHB, STEAP1B, LIMS1, GATAD1, DST, MAPK6, UQCRC1, C1QBP, HDAC8,
SMPD4, AHNAK, POU2F1, WAC, MTFR1, MACF1, QSER1, CAPZA1, BAZ1B, OGFOD3, CLIC4, GPHRA, PPP3CC, AFF1, PRKCI, CNOT2, RSRC1, MBTPS1, CSE1L, IPO9, MKLN1, FOSL1, RBM15, CENPC, FCHO1,
ARHGAP12, MAML2, DNAJC5, GOLGA4, CHD3, PACS1, ARHGEF12, RELN, NUP133, TET1, KCTD20, TFRC, MSMO1, NPL, UBAP2, CASP8AP2, FLNA, AGFG1, CADM2, YARS1, ZC3H13, KHSRP, LRP8, FAM193A, NEK1,
LMBR1, CNKSR3, CLCN7, VPS13D, CASP2, RCC1, PABPC1, LRBA, YTHDF2, TBL1XR1, PDPK1, TFDP1, CXXC5, BCL2L1, RPS20, ZNF292, CMC4, IMMP2L, PSMD2, FAF2, AGAP3, GDI2, HNRNPF, RPL15, NCOA3,
RASSF3, SF3A3, FANCC, SLC20A2, UBA6, CRKL, MAP3K20, EPB41, DDX27, CAPZA2, MITF, ZKSCAN1, LARP1B, PPP3CA, PILRB, MBD5, FASTKD1, ARHGAP15, SKAP2, PCMTD1, TMOD3, PCGF3, MAP4K3, ELP6, PPP1R21,
CCNL2, STK17A, MTRFR, HOOK3, GATAD2A, GATA3, NSMCE2, ARL5A, ZBTB38, FBXW11, KLHL5, DCUN1D4, LMNB1, NUP214, PDLIM5, PRELID2, ADGRE2, PDS5B, RPS8, AHCYL2, DLGAP3, BBS9, EIF4E, AXIN1, KRI1,
EXT1, ARL15, PXDN, CHCHD3, F2RL3, SLC25A21, MYCBP2, P4HA1, FRRS1, FCHO2, CPSF7, GOLPH3, TRIM24, ZFYVE16, SPATS2, GSK3B, PRKCA, BCAS3, SORCS1, ABI1, CAPN15, SAMSN1, THEM4, UAP1, IGF2BP3,
CTNNA1, ATMIN, USP24, AATF, CNOT6L, CCNY, DKC1, ABL2, RABEP1, KDM2A, GART, FAR1, KANSL1, LPIN2, ASH1L, MVD, BMPR2, DGCR2, EVI5, RALY, ANKRD17, MTHFR, BMPR1A, QRICH1, KMT2C,
ANXA2, NUP43, MACROD1, TRIP12, AP2B1, RERE, ARFIP1, ASAP1, ANK3, MPHOSPH10, UBN2, BICD1, HSPA9, XRCC5, OIP5, CAMSAP2, CSDE1, ATP2B1, CTIF, PDE3B, EIF4G1, RBBP4, PPP2R1B, ZMYM4, ACOX1,
SLMAP, AGAP1, NSRP1, NUMB, ZNF106, TNRC18, RPS6KC1, USP48, KCNK5, TMCC1, TAOK3, DOCK8, CDK13, SERPINB9, PCSK6, GNGT1, CDK5RAP2, NOL10, SPRED2, TFF1, ATP6V0A1, RFX1, FAM171A1, ASCC3, ZDHHC17,
TNIK, DYNC1H1, SCN9A, LUC7L, FPGS, SERINC3, STRN3, HNRNPC, DHX29, NCOR2, ARFGEF1, FBXO11, VDAC2, SNRPA, HSP90AB1, UQCRH, ABCC4, GNB1, ELL, SIPA1L1, GFOD2, ABCB8, CD2AP, RPS5, BRWD1,
FBXO42, NFX1, PIAS1, TSC22D2, ROCK2, CTBP2, CUL4B, RAP1B, ENOX2, CDC42BPA, MTPN, KAZN, SLC25A16, DFFA, ST3GAL2, PTPRA, UBE3A, PSPC1, GYS1, ALMS1, UCK2, PDCD11, COASY, PRDM10, FAM168A,
ATF6, VMP1, MAN1A1, ARHGAP35, PIKFYVE, CLPX, GAB2, KHDRBS1, FAF1, SLC19A1, TVP23B, RFX3, SLC30A6, RPL34, HNRNPA2B1, ZC3H7A, PDE4DIP, TMEM63A, ABHD2, VEZT, MRPL13, ETV6, GPATCH8
